# CPC017 NPC 24H-BRD-K23478508 (digoxin)-10.0

Organism: Homo sapiens
Source: Enrichr library LINCS L1000 Chem Pert
Set type: genes differentially expressed after treatment with a drug or compound
Resource: https://clue.io/

Up-regulated or higher (132):
- ADCYAP1 (adenylate cyclase activating polypeptide 1)
- ADRA2A (adrenoceptor alpha 2A)
- ADRA2B (adrenoceptor alpha 2B)
- AIF1 (allograft inflammatory factor 1)
- ALDH1L1 (aldehyde dehydrogenase 1 family member L1)
- ANGPTL2 (angiopoietin like 2)
- ANKRD10 (ankyrin repeat domain 10)
- ANKRD2 (ankyrin repeat domain 2)
- APBA1 (amyloid beta precursor protein binding family A member 1)
- ARHGAP26 (Rho GTPase activating protein 26)
- ARIH1 (ariadne RBR E3 ubiquitin protein ligase 1)
- ATOSB (atos homolog B)
- ATP2A3 (ATPase sarcoplasmic/endoplasmic reticulum Ca2+ transporting 3)
- BAHCC1 (BAH domain and coiled-coil containing 1)
- BRAP (BRCA1 associated protein)
- BTN3A3 (butyrophilin subfamily 3 member A3)
- C1orf35 (chromosome 1 open reading frame 35)
- C1orf54 (chromosome 1 open reading frame 54)
- C1QB (complement C1q B chain)
- CA5BP1 (carbonic anhydrase 5B pseudogene 1)
- CAPRIN1 (cell cycle associated protein 1)
- CCL25 (C-C motif chemokine ligand 25)
- CCND2 (cyclin D2)
- CCND3 (cyclin D3)
- CCR1 (C-C motif chemokine receptor 1)
- CD163 (CD163 molecule)
- CD44 (CD44 molecule (IN blood group))
- CD84 (CD84 molecule)
- CDC5L (cell division cycle 5 like)
- CDKN2A (cyclin dependent kinase inhibitor 2A)
- CDX1 (caudal type homeobox 1)
- CEP104 (centrosomal protein 104)
- CFH (complement factor H)
- CLCNKB (chloride voltage-gated channel Kb)
- CLDN15 (claudin 15)
- CLN5 (CLN5 lysosomal BMP synthase)
- CNTNAP2 (contactin associated protein 2)
- COL1A2 (collagen type I alpha 2 chain)
- COQ8A (coenzyme Q8A)
- CPED1 (cadherin like and PC-esterase domain containing 1)
- CTBP1 (C-terminal binding protein 1)
- CTRB2 (chymotrypsinogen B2)
- CYP46A1 (cytochrome P450 family 46 subfamily A member 1)
- CYP51A1 (cytochrome P450 family 51 subfamily A member 1)
- DCTD (dCMP deaminase)
- DKK3 (dickkopf Wnt signaling pathway inhibitor 3)
- DMWD (DM1 locus, WD repeat containing)
- DPEP1 (dipeptidase 1)
- DR1 (down-regulator of transcription 1)
- DTNA (dystrobrevin alpha)
- EDEM3 (ER degradation enhancing alpha-mannosidase like protein 3)
- EGFR (epidermal growth factor receptor)
- EVL (Enah/Vasp-like)
- EXOSC7 (exosome component 7)
- FAM234B (family with sequence similarity 234 member B)
- FOXF1 (forkhead box F1)
- FTSJ3 (FtsJ RNA 2'-O-methyltransferase 3)
- GCFC2 (GC-rich sequence DNA-binding factor 2)
- GIT2 (GIT ArfGAP 2)
- GJD2 (gap junction protein delta 2)
- GNL3L (G protein nucleolar 3 like)
- HACL2 (2-hydroxyacyl-CoA lyase 2)
- HAUS5 (HAUS augmin like complex subunit 5)
- HAVCR1 (hepatitis A virus cellular receptor 1)
- HCG4B (HLA complex group 4B)
- HMGA2 (high mobility group AT-hook 2)
- ICOS (inducible T cell costimulator)
- IREB2 (iron responsive element binding protein 2)
- ITGB4 (integrin subunit beta 4)
- ITGBL1 (integrin subunit beta like 1)
- KCNF1 (potassium voltage-gated channel modifier subfamily F member 1)
- KCNK1 (potassium two pore domain channel subfamily K member 1)
- KCTD14 (potassium channel tetramerization domain containing 14)
- KDM5B (lysine demethylase 5B)
- KIF15 (kinesin family member 15)
- KLC2 (kinesin light chain 2)
- KRT34 (keratin 34)
- LIMCH1 (LIM and calponin homology domains 1)
- LMCD1 (LIM and cysteine rich domains 1)
- LMO4 (LIM domain only 4)
- LOXL2 (lysyl oxidase like 2)
- LST1 (leukocyte specific transcript 1)
- MAP3K3 (mitogen-activated protein kinase kinase kinase 3)
- MATR3 (matrin 3)
- MBNL1 (muscleblind like splicing regulator 1)
- MIS18A (MIS18 kinetochore protein A)
- MLNR (motilin receptor)
- MPIG6B (megakaryocyte and platelet inhibitory receptor G6b)
- MRPL24 (mitochondrial ribosomal protein L24)
- NEU2 (neuraminidase 2)
- NPAS1 (neuronal PAS domain protein 1)
- NPAS2 (neuronal PAS domain protein 2)
- NPM1 (nucleophosmin 1)
- NR0B1 (nuclear receptor subfamily 0 group B member 1)
- NR0B2 (nuclear receptor subfamily 0 group B member 2)
- NR4A2 (nuclear receptor subfamily 4 group A member 2)
- NRXN2 (neurexin 2)
- NTRK2 (neurotrophic receptor tyrosine kinase 2)
- OSGIN1 (oxidative stress induced growth inhibitor 1)
- OTOF (otoferlin)
- OXSR1 (oxidative stress responsive kinase 1)
- PANX1 (pannexin 1)
- PLSCR2 (phospholipid scramblase 2)
- PLXDC1 (plexin domain containing 1)
- PLXNB2 (plexin B2)
- PODXL (podocalyxin like)
- PPM1H (protein phosphatase, Mg2+/Mn2+ dependent 1H)
- PPP2R5D (protein phosphatase 2 regulatory subunit B'delta)
- PRDM2 (PR/SET domain 2)
- PSORS1C2 (psoriasis susceptibility 1 candidate 2)
- PTMA (prothymosin alpha)
- QTGAL (queuosine-tRNA galactosyltransferase)
- RBMS1 (RNA binding motif single stranded interacting protein 1)
- RER1 (retention in endoplasmic reticulum sorting receptor 1)
- RFX1 (regulatory factor X1)
- RPL31 (ribosomal protein L31)
- SEC23A (SEC23 homolog A, COPII component)
- SERPINA6 (serpin family A member 6)
- SGF29 (SAGA complex associated factor 29)
- SHTN1 (shootin 1)
- SLC14A2 (solute carrier family 14 member 2)
- SLC29A1 (solute carrier family 29 member 1 (Augustine blood group))
- SLC30A10 (solute carrier family 30 member 10)
- SMC1A (structural maintenance of chromosomes 1A)
- SRCAP (Snf2 related CREBBP activator protein)
- SULT1E1 (sulfotransferase family 1E member 1)
- TBC1D1 (TBC1 domain family member 1)
- TDRD3 (tudor domain containing 3)
- TFCP2 (transcription factor CP2)
- TNFAIP8 (TNF alpha induced protein 8)
- TRPM3 (transient receptor potential cation channel subfamily M member 3)
- TSR3 (TSR3 ribosome maturation factor)

Down-regulated or lower (221):
AASDHPPT, ABCC3, ABCE1, ABCF3, ABHD2, ABL1, ACO2, ACSL5, ADAM2, ADAM3A, ADAR, ADGRB3, ADGRE3, ADI1, AGGF1, AICDA, AJAP1, AKR1C1, AKT1, ALDH18A1, AMBRA1, AMD1, ANK2, ANXA3, APOC4,
APOD, APPBP2, APRT, ARAP3, ARHGAP25, ARHGAP26, ARHGAP28, ARHGAP33, ASGR2, ASIC3, ASPH, ATP2B4, ATP5MJ, ATP6V0A2, ATP6V1D, BATF, BCAP29, BCAT2, BCL6, BCLAF1, BDH1, BID, BLCAP, BNIP3L, BRCA2,
CA12, CABP1, CACFD1, CACNA1A, CACNA1I, CACNA1S, CADM4, CALM1, CALM3, CALR, CALU, CAMSAP1, CASP3, CASP7, CASQ2, CBFA2T2, CBLB, CBLL1, CCHCR1, CCN2, CCNT2, CD24, CD27, CD320, CD55,
CD63, CD7, CDC14A, CDC14B, CDC25A, CDK2, CDKL3, CDKN2D, CEACAM5, CEBPE, CENPC, CENPN, CHKA, CHRDL1, CHRNA4, CHST3, CLEC7A, CLPX, CLTB, CLTCL1, CNPY2, CNTNAP1, COASY, COBLL1, COL10A1,
COL11A2, COL16A1, COL8A1, COPE, COPS2, CPLANE1, CRISP3, CRK, CRYBB1, CTNNA1, CTSH, CYFIP2, CYP1A1, DBP, DBT, DCAF11, DCP1A, DCPS, DCTN1, DCTN3, DDR1, DENND3, DHRS2, DICER1, DLGAP1,
DNAI1, DNAJC1, DNAJC9, DOCK5, DOCK9, DPYS, DTNB, DYNC2LI1, EEA1, EFCAB11, EMC9, EML3, EMP1, EPAS1, EPHX2, EPOR, EPS8, EPX, ERBB2, ETHE1, EVA1B, EVX1, FAM222B, FAN1, FBN1,
FIS1, FOXO1, GABPB1-IT1, GABRR2, GAPDH, GFPT1, GGA1, GNAS, GNB5, GUK1, HAUS6, HBB, HFE, HMGCS1, HNRNPU, IDH2, IKBKB, IL1B, IPO7, IPO9, KEAP1, KIFBP, KPLCE, KYAT3, LINC00652,
MTFR1, NAXD, NPBWR2, NR2F6, NRIP1, NTRK2, PACSIN3, PIGB, PIK3R4, PIP4K2B, PNLIPRP2, POP4, PPP1R13B, PRDX6, PRKACA, PSG6, PSMD2, PTK2, PUF60, RAB31, RAB3A, RADX, RAI14, RARB, RETREG2,
RPL39L, RPS6KA1, SCAND1, SCP2, SHB, SKIC2, SKP1, SPP1, SRC, ST3GAL6, STAT5B, TGFBR2, TOP2A, TRAPPC13, TRIB1, TSEN2, UBE3B, WDR83OS, YJU2, ZNF586, ZNF862
